Organism: Homo sapiens
Source: Enrichr library LINCS L1000 Chem Pert
Set type: genes differentially expressed after treatment with a drug or compound
Resource: https://clue.io/

Up-regulated or higher (55):
MKNK2, CARHSP1, CSRP1, SERPINB2, CD24, ENO2, GLRX, FOXO4, NQO1, PRSS23, ALDH3A2, CXADR, MT1HL1, PBX1, HSPB1, TSPAN4, ALDOC, ANXA5, SFTPC, MMD, NPC2, RABAC1, RMND1, PRDX1, SULT1A2,
VAT1, DDX3Y, SULT1A1, NUPR1, FCGBP, TMSB15A, MTMR11, EIF1AY, EMP2, GNG11, MVP, CYFIP2, MARCKSL1, S100P, METRN, MT1X, SFXN3, USP7, QPRT, IGFBP2, IRS1, HS2ST1, NDRG1, CLEC2B, ACTN1,
BEX1, NIPSNAP1, SCNN1A, MT1F, WDTC1

Down-regulated or lower (35):
ADI1, APOBEC3B, ATF5, AZGP1, CFB, COCH, CSGALNACT1, CXCL10, CXCL13, DCN, DCTD, DDX10, DLC1, ENPP2, FIS1, FKBP11, FMO3, IDO1, IGFBP7, KLK10, LPAR1, LTF, MYBPC1, NCAPD3, NEB,
NIBAN1, NKX3-1, PELI1, PLEKHA5, PPIF, PTN, SLC27A2, SLC5A6, SULF1, ZBTB20

Gene list: LJP008 HT29 24H-vorinostat-3.33
